CA11
Homo sapiens, Harmonizome dataset LINCS L1000 CMAP CRISPR Knockout Consensus Signatures

carbonic anhydrase XI. Carbonic anhydrases (CAs) are a large family of zinc metalloenzymes that catalyze the reversible hydration of carbon dioxide. They participate in a variety of biological processes, including respiration, calcification, acid-base balance, bone resorption, and the formation of aqueous humor, cerebrospinal fluid, saliva, and gastric acid. They show extensive diversity in tissue distribution and in their subcellular localization. CA XI is likely a secreted protein, however, radical changes at active site residues completely conserved in CA isozymes with catalytic activity, make it unlikely that it has carbonic anhydrase activity. It shares properties in common with two other acatalytic CA isoforms, CA VIII and CA X. CA XI is most abundantly expressed in brain, and may play a general role in the central nervous system. [provided by RefSeq, Jul 2008] (NCBI Entrez Gene Database, 770)

Link: https://ncbi.nlm.nih.gov/gene/770
Set type: gene perturbation
Association: gene-gene associations by differential expression of gene A following perturbation of gene B
Measurement: gene expression by L1000 assay

Increased expression (250):
PRR7, TYRP1, CA2, IARS2, ASCL1, MYO6, SLC4A4, PURA, HMGCS2, CXADR, ACTN1, LTF, HPGD, CXCL14, TXNDC9, MARCKS, ABLIM1, FBP1, CLC, LAPTM4B, FAM120A, KRT23, CALML5, TOX3, SATB2,
SNX7, SORL1, FNBP1, EMX2, SMC1A, MS4A3, TLCD3A, ENO2, PTGER4, CEACAM6, SLC6A14, PRG2, ZNF395, FOXG1, PLEKHA1, UBE2E3, FLNA, NFATC3, MAP7, PPP2R5E, LPP, MPO, BEX3, GALNT1, MREG,
CCDC47, DSTN, ALDH5A1, PPFIA1, ENAH, PNMA1, EGLN3, QPCT, FBXW2, ATP1A1, AUTS2, CARMIL1, ADAM28, ADORA2B, BAG3, FAM162A, SEPTIN11, CEACAM5, RAPSN, CYB5A, HACD3, ADAMDEC1, RAI14, PRKD3, TMEM45A,
RGS20, ASRGL1, CHST1, SLC26A2, ZC3HAV1, HLTF, RUNX3, DDX21, RGCC, CEBPA, CEACAM1, TRPS1, TFDP1, XIC, SDC1, PFKP, DDX11, ELANE, TOMM20, CX3CR1, TUBB2A, TOX, CCNB1, PCYOX1, SLC39A6,
SRP9, PON2, NAV2, LEF1, DEFA4, ETNPPL, UGT2B28, SLC47A1, FZD5, BBOX1, CD59, SCGB2A1, CHI3L1, LPCAT1, GALNT10, PRKACB, ZNF573, DSC1, S100A12, SQLE, DHCR24, MACF1, DCAF7, RBBP7, CDHR1,
RETN, ITPRID2, ITGAV, SYNE2, MYL1, TOB1, ZKSCAN1, FCGBP, F12, SCD, GRAMD2B, CCDC88A, KAZN, PRUNE2, CHEK1, BHLHE41, PGAM1, SPON1, CADM1, SREBF1, LORICRIN, CSNK1E, KIF14, FOXC1, PLS3,
HAT1, INSM1, BCL11A, MAPRE2, SRSF1, SERPINB5, ACKR3, ARL6IP1, NCAM1, PLK1, KRT2, SEPTIN8, HNRNPAB, VANGL1, TRIM9, AHNAK2, GRIA2, GNAQ, FARP1, ALDH18A1, GPR137B, CCNB2, KBTBD11, UBR5, WIPF2,
PDIA3, F2R, DIPK1A, EMP2, RHOF, NELL1, HEY1, NSD2, LIG1, GCA, CLEC2B, AGAP1, SGPP1, FCN1, CKS2, GAS2L1, ALCAM, CENPF, EREG, SALL1, RNF130, TRIM44, MOXD1, COL11A1, ZMYND11,
SOX9, SH3YL1, PUF60, MEX3D, FGFR1, EPHA4, CHD9, MRTFB, RAB11A, KRT1, LY75, PLOD2, CD83, NFASC, DHFR, ESR1, COG7, AHCYL1, CCNA2, ZFAND5, SCNN1A, ENC1, ZNF281, APOC2, NR1I2,
RALGAPA1, CAMK2N1, CLCA4, UGT2B17, REL, LIMA1, NDFIP1, WEE1, ARL5A, CLNS1A, PLCB4, HNRNPH3, CNIH3, ZCCHC2, SLC5A6, CUX1, KIF3B, ZMYND8, MBOAT2, SPTLC1, ROBO1, RORA, ADI1, TPH1, ELP1

Decreased expression (248):
RPS4Y1, COQ8A, DLK1, CASP10, MAGEA3, APOD, TNNT1, SLN, CNPY3, SERPINA5, CKM, GPX3, G0S2, KLHL41, CHAC1, MDK, ALDH1A1, FKBP11, ASS1, DAXX, KRT19, F13A1, MYL2, TSPAN7, TNNC1,
ADGRG2, PLA2G2A, ACTA1, KDM5D, PDE4DIP, EIF1AY, IGFBP6, AGR2, POLR2D, ADH5, ASNS, IGF2BP3, FXYD1, TFF1, MYBPC1, MB, TNNC2, UTP14A, CFD, COL14A1, MMP1, MYL11, REG1A, TTN, ATF3,
CSGALNACT1, IRS1, GPC3, SERPINB2, CFH, RARRES1, MYOT, MAGEB2, LAMA2, MELK, SMPX, TPD52L1, NID2, PDGFRL, ENO3, IFITM1, SFRP1, RARRES2, CXCL2, TPM3, TRIP6, KRT18, TPPP3, H2BC12, DCN,
ACKR1, HSPB6, MYH2, GARS1, CSRP3, MBOAT7, DUSP5, NUPR1, H1-2, KRT14, GATA6, MZB1, ZFPM2, CTNNAL1, SERPINA3, TBX3, PLD3, STC1, CSRP1, OGT, IFT20, HLA-DQA1, SERPING1, CYRIA, MSMB,
TNNI1, VNN1, FHL1, ATF4, PLXNB2, ARHGEF2, ARMCX1, BID, TXNIP, IL1R1, BTG2, PENK, RELN, COXFA4, ELK3, TFPI2, XBP1, MYOZ1, CASP2, AREG, LY6E, CD36, SERPINF1, CES1, REG1B,
ACTN2, TCAP, CKMT2, BLNK, GSTO1, AKAP8L, CTBS, MEF2C, MPP1, TNNI2, NAV3, GPX1, CFB, ADH1B, ADAMTS1, RAPGEF2, BLVRB, MFAP4, WDR45, IFI27, TPM2, ABCA8, MCTS1, PPP1R1A, SSR3,
PRELP, SERTAD3, DDX10, GADD45A, ACTC1, GRWD1, ATP2A1, LCN2, RABAC1, GABARAPL1, LPAR6, PDLIM5, CLTA, FRS2, ADIRF, COX6A2, AMOTL2, DKK1, PNKP, C7, TCF4, IGF1, MX1, PTP4A3, RGS4,
FGB, TGIF1, LGALS3BP, STAB1, RNPS1, ZNF532, RTN2, POLE2, ZNF589, APOB, GABRE, P3H2, EGR1, TMSB15A, TM4SF1, VSNL1, GAS6, HDDC2, OLFML3, LDOC1, NFKBIE, SPARCL1, ODC1, DEFB1, CASQ2,
MYOM1, MT1E, MAGEA12, G6PD, MAP1A, SSX1, AADAC, MAOB, ISLR, ECM1, TCTA, NPY1R, SERPINA1, FOLR1, ZNF185, ATP1A2, HSPB8, RBFOX1, PCOLCE, CHMP4A, UGDH, CHN2, PTN, SV2B, TNXB,
TLE5, ADIPOQ, LY86, CDKN1C, CYBA, AMPD1, SLAMF7, DPT, TM4SF4, FGF13, DHRS2, PEG3, NES, SHMT2, EGFL6, ZBED2, IRS2, RYR1, MYBPC2, GPRC5B, VSIG4, ALOX5, TMPRSS4
